Organism: Homo sapiens
Source: Harmonizome dataset CM4AI KOLF21J CRISPRi Gene Perturbation Atlas
Set type: gene perturbation
Association: gene-gene perturbation associations by differential expression of gene A following perturbation of gene B
Measurement: gene expression by RNA-seq

Increased expression (318):
RASAL1, MYT1, GPR37, TMEM63C, ZNF600, SLC9B1, AVIL, KCNMB1, ANKRD30BL, SSC5D, GABRA2, SUMO4, PAQR8, SPATA2L, XG, WDR24, BAIAP2L2, C12orf42, FGF23, GBX2, FAM47E, TDRD5, ZNF672, ZBTB22, C1QTNF12,
LRRC25, GALR1, PCDH8, TMEM140, HPCA, ADSS1, SYNCRIP, LSM2, CRYAB, HGD, HGF, TRPC6, C5orf63, SOX10, RAB9B, SERPINE1, TM4SF20, PNMA6A, ZNF502, PROKR2, INHBE, ADGRE3, ENPP3, AKR1C3, CD200R1L,
CDH7, ABCC6, CRB2, SOX7, RAX, AKR1C1, ARSA, CCDC61, SEPSECS, SLC39A4, ASMT, UBE2U, TRPV5, ZNF799, SLC2A14, KIAA2012, SMIM7, KCNE5, OR6A2, TRIM45, SHCBP1L, CC2D2B, SLC25A45, FAM131B, LMO1,
CMYA5, KCNJ8, KCNJ9, SLC16A8, PCGF1, FAM90A1, EPHX4, CHGB, XKR9, RSPO2, PHKG1, SMC1B, RNF17, TNS1-AS1, MGAT4A, HEYL, KRT86, SLC1A2, DECR2, TRIM34, TRIM38, ACSL6, PPP1R17, PTPRB, GC,
DOK2, TSPAN8, SERPING1, ADPRHL1, YPEL2, LIPT2-AS1, LOC124906010, LOC124902694, H3C6, MARCHF11, H2BC14, ERFE, SMIM29, MATCAP2, GUCY1B1, EPOP, PRXL2B, PNMA8B, NHLH2, SLC22A1, TUBA4A, LRRC70, CXCL17, FOSL2, C1orf87,
PCDHB10, PTPRN, GGT1, SVEP1, ACTL8, KRTDAP, TAS2R31, ERBB4, ZNF517, MLH3, TSSK3, SNIP1, NPNT, IL1R1, PP2D1, C7orf57, PABPC5, GRHPR, PIWIL2, SLC12A1, OSCP1, PLEKHD1, SEMA3D, TRMT1, ARHGEF38,
S1PR5, HLA-DRA, TMEM14A, KCNJ11, GP6, CST1, EBLN2, EFCAB5, EFCAB9, KIF21B, SYNE1, ZNF543, KLHL41, JSRP1, ZSCAN16, OLFML1, CALHM2, GABRB1, C14orf93, CABP5, FSTL5, MGAT3, CHRM2, MT1G, MT1M,
PRAM1, ABHD2, GSAP, ZMYND15, CNBD2, ZNHIT2, LRRC36, APBA3, SCRN2, FRAT1, CDH18, TRAK1, LRRC3, AGER, DYNLT3, KLC3, IFI35, KCTD12, NOTCH3, MAGEL2, SIPA1L1, SPRYD3, LRRC27, CAMKK2, RNASEH2A,
NEIL1, MESP2, CLEC4G, ENTPD3, C2CD4C, SHISA4, P2RY12, BCO1, IL11, SEC14L5, NFATC2, EMILIN1, KLK10, PCDHA13, SPRED3, OPA3, CLPSL2, CD3E, GLB1L, CD101, DGKG, NPL, TNMD, FIBCD1, DNAH6,
EGLN1, ST8SIA4, CD226, APCDD1, IFI27, RASGRF1, GRM1, CFAP54, TMEM223, PRSS22, C16orf54, KCNK15, C22orf23, UPP2, ATP1A2, DAAM2, MFNG, REEP6, PTK6, SETSIP, LRRC61, TMEM121, PDZK1, SMIM24, IKZF1,
SLCO1C1, CFAP53, SLC22A7, INTS9, ZNF319, EIF3CL, TP53, MYL3, HAGHL, NET1, CCDC167, PSMB1, NEXN, RPGR, SYF2, NHSL3, MIA2, TSHZ2, HS3ST4, CD74, STK16, P3H3, ZNF454, CRYBG2, EGFR,
MCM8, KLC4, TSLIG3A, GOLIM4, RAD51C, TMEM218, TRIP13, SETD6, INTS4, C1orf216, FKBP2, C17orf100, PLCL1, MOB2, TYW1, MROH8, SLC39A6, RAB40B, SGK2, LTB4R, C16orf96, LY6G5B, MYOM1, TAFA5, METTL26,
RFC2, GUCY1A2, TNFSF12, MARS2, CD8B, MYBPC2, C19orf85, DDIT4L, ODAD4, LAT, C21orf58, SMG9, MAP3K20, SPDYE2, RPRD1B, ZFP28, NPAS2, TAMM41

Decreased expression (177):
ZNF140, ZNF273, ZNF180, TXNRD3, ACTR8, G6PD, KMT2D, KATNB1, CEP170B, FAM149B1, CBL, RP9, ZNF35, ECI2, EPHB2, MON1B, RNF141, BCKDHA, MARVELD1, GSN, CASK, KCTD7, IDS, ZC3HAV1L, LMCD1,
CEP57L1, MTMR10, CHRDL1, MTMR6, AGTRAP, ZNF45, NINJ1, HECTD1, DUSP19, ZBTB45, SRP19, IER2, SBNO2, SGK3, LTBP4, TCEAL7, TCEAL5, ZNF155, PIP5KL1, ZNF696, RFTN2, SNRNP25, CENPE, AP3B2, RUSC2,
GPCPD1, EMG1, GPAT4, AP3M2, SUOX, ELOVL1, DUSP4, THRB, NIT1, LTA4H, PHIP, SEC14L4, TRPC1, LRP5, UBN1, CYTH2, TAF1C, KRT7, ATP6V1G1, LMF2, HSD11B1L, CAV3, DFFB, PLXND1, MT1F,
IQANK1, LAD1, USE1, CMAS, ABHD13, TOPORS, RFX7, MVB12A, ITIH5, SRSF8, SMN1, ZNF528, REDIC1, NUAK2, HASPIN, PPP3R1, BBOF1, CFAP92, NECAB2, PLEKHG4, HSPA12B, CASP10, SPDYA, ASB6, CAPN10,
CAPN13, CTBS, HINT3, MICAL2, HEY1, ATG2B, TMEM141, PNPLA5, PPARG, CCDC172, FRRS1L, SMYD2, NFKBIE, CHRM5, WFDC10B, PLEKHH1, SAYSD1, TMEM8B, WDR53, ANKLE1, MAN2A2, PHF1, PLA2G6, CALCOCO1, CKMT1A,
ATP10D, CTSK, SLC4A4, ANKMY1, EFHD1, HPSE2, NABP1, KLHDC8B, CC2D2A, DNAJA4, TMC7, IKZF5, ZNF154, RAB37, PNMA3, ANG, TRIM35, DCLK1, STX2, PPP4R1, PRELID1, SCGB2B2, CTU2, PHC2, ETAA1,
FAM107B, PTGR2, MYC, STK11IP, ERGIC2, TBXAS1, ORAI2, TOM1, CCDC32, FERMT2, ZNF689, ABCB9, LMTK3, FRMD3, TES, KAT6A, SUPT20H, INTS6, ATMIN, SRPK1, TMEM182, SEC24C, HIP1, NOA1, MYLIP,
MED22, PACS1

Set: WEE1
WEE1 G2 checkpoint kinase. This gene encodes a nuclear protein, which is a tyrosine kinase belonging to the Ser/Thr family of protein kinases. This protein catalyzes the inhibitory tyrosine phosphorylation of CDC2/cyclin B kinase, and appears to coordinate the transition between DNA replication and mitosis by protecting the nucleus from cytoplasmically activated CDC2 kinase. [provided by RefSeq, Jul 2008] (NCBI Entrez Gene Database, 7465)
